Organism: Mus musculus
Source: Enrichr library RNAseq Automatic GEO Signatures Mouse
Set type: genes differentially expressed between conditions of a GEO RNA-seq study

Up-regulated or higher (250):
C1d, Pygo1, Zfp280c, Rif1, Ntrk2, Vldlr, Hk2, Tfrc, Exoc2, Ptprd, Tnrc6b, Kctd12, Gsk3b, Srsf7, Zfhx4, Bcl11a, Flrt2, Atp7b, Egln1, Epb41l2, Mex3b, Zfp266, Myo9a, Cd109, Cxcl12,
Elovl2, Wnk3, Zfp292, Setx, Pcdh19, Parm1, Ing3, Rbm12, Angel2, Kdm7a, Trib2, Piga, Zfp26, Tenm4, Asb4, Zfp462, Lef1, Imp4, Reln, Agl, Kdm3a, Dzip3, Rnf150, Piezo2, Lrfn5,
Zfp503, Lix1, Adamts18, Peak1, Rps6ka2, Ubn2, Col9a1, Rc3h1, Tenm3, Dync2h1, Gpc6, Slbp, Sox9, Kmt2c, Vcan, Eif4a1, Sacs, Kcne3, Khnyn, Tut4, Ythdf3, Satb2, Plekha8, Grin2a, Hmgcr,
Mme, Zfp318, Cblb, N4bp2, Qki, Hmgcs1, Tet1, Adgrl3, Alx1, Kcnd3, Itga8, Plk2, Arid2, Peg3, Pdzd2, Nhsl2, Slc30a9, Tbc1d14, Ctdspl2, Ddx10, Ets1, Utp20, Tmem200a, Wdr36, Cbx5,
Dchs1, Dcx, Foxc1, Pcdh18, Eya4, Sdad1, Ciart, Gtf2e2, mt-Nd3, Hmga2, Zfp568, Zkscan3, Zbtb37, Ptch1, Fam169a, Fam117b, Mef2c, Epm2aip1, Ebf3, Kif21b, Atp11c, Pcdh7, Slc25a24, Has2, Mga,
Arl5b, Slc2a3, Pcx, Neto2, Ndrg1, Kbtbd11, Robo1, Gcat, Lgr4, Ccn4, Fndc3c1, Ltn1, Tomm22, Frmd4a, Gm8113, Sema6a, Heatr3, Gapdh, Igfbp5, Penk, Ccng2, Zim1, Foxp1, Meis2, Ero1a,
Peg10, Abhd18, Dact1, Atr, Zfp141, Edil3, Hic1, Gli3, Zik1, Ackr3, Rest, Mturn, Zhx1, Kalrn, Cysltr1, Cthrc1, Slf2, Calcrl, Igf2bp1, Tmem45a, Mpp2, Dach2, Mthfd1l, Pcmtd2, Tshz1,
Pgm2l1, Foxf1, Kdm5b, Vps13b, Ptbp2, Hdac9, Isl1, Cul5, Tia1, Nampt, Eno1, Cdh2, Arhgap28, Gys1, Creb5, Gxylt1, Sub1, Map1b, Cxxc4, B3gnt5, Adgrl2, Zfp518a, Mgarp, Reep1, Gbe1,
Rasa1, Aff3, Rasa2, Smarcd1, Rasgrp3, Smarcad1, Mims1, Gm42715, Clmp, Csnk2a1-ps3, Cep135, Ntrk3, Snai2, Pgam1, Unc5c, Xrn1, Arhgap5, Slc6a17, Chrdl1, Ror1, Fat3, Unc5d, Tgfbr1, Lrpprc, Ca12,
Cdc14b, Casp6, Spidr, Rc3h2, Pag1, Zfp975, Lpar6, Fgf11, Arrdc3, Kat6b, Syncrip, Trp63, Atp7a, Sap30, Rab8a, Asxl3, Polr3g, Bcl11b, Ptpn4, Hoxa1, Pdk1, Hdgfl3, Tasor, Cyp26b1, Manea

Down-regulated or lower (250):
AA986860, Abca7, Acadvl, Adamts5, Adarb1, Adgrg1, Adh1, Afap1l2, Ager, Aldh1a1, Aldh1a7, Aldh2, Als2cl, Hap1, Apoe, Arf5, Arhgap44, Arhgef16, Ass1, Atp1b1, Atp1b2, Atp5pd, Atp9a, Bag3, Bub3,
C3, C4b, Cacnb3, Capn1, Ccdc80, Cd151, Cd82, Cd9, Cdc20, Cdh1, Cdh16, Cdkn1a, Cebpb, Ces1d, Cgn, Chmp2a, Cldn18, Cldn3, Cldn6, Clic6, Clu, Col18a1, Col1a2, Col6a6, Cracdl,
Creld1, Crlf1, Csrp2, Ctsb, Ctsl, Ctsz, Cybrd1, Cym, Cyp2s1, Dcxr, Dennd3, Dlk1, Dvl1, Eef1d, Egfl6, Ehf, Elf3, Emid1, Emp2, Enpp5, Entrep1, Epcam, Epha2, Ezr, Fads3,
Fgf2, Fgfr3, Fmod, Fth1, Ftl1, Fuca1, Gas6, Gm10052, Gm13889, GM20425, Gm21596, Gm4202, Gm7488, Gm9794, Gm9843, Gnas, Gne, Gprc5a, Grn, Gsn, Gstt3, H2-K1, H2-Q6, Hcfc1r1, Hpcal1,
Icam1, Idh2, Igfbp7, Irf7, Ism1, Itga3, Bri3, Itpka, Jup, Keap1, Kif22, Klf5, Krt18, Krt19, Krt8, Krtcap2, Lamb3, Lgals1, Lgals3bp, Lgi3, Llgl2, Lmna, Lmo7, Lpcat1, Lrp10,
Lrrfip2, Ltbp4, Lurap1l, Ly6e, Mal2, Mapkapk3, Mboat1, Lpcat4, Mfsd12, Mical2, Mpnd, Mpst, Mpzl2, Msln, Psap, Muc1, Myh14, Myl12a, Myl6, Myo5b, Naca, Neurl1b, Nherf1, Nkx2-1, Npc2,
Nucb1, Oat, P3h4, Pak4, Pappa2, Pard6b, Pcolce, Pdgfrl, Pigt, Pitpnm1, Pitpnm3, Podn, Pofut2, Prelp, Prss8, Psmb1, Psrc1, Ptger2, Ptgis, Ptgs1, Rab11fip1, Rab15, Rac3, Rassf9, Rbm47,
Rbp1, Rcn3, Rgs10, Rgs2, Rhbdf1, Rhbdf2, Rnf112, Rorc, Rpl13, Rpl13a, Rpl14-ps1, Rpl17, Rpl23a, Rpl28-ps1, Rpl37, Rpl37rt, Rpl4, Rpl41, Rplp2, Rps12l1, Rps15, Rps18-ps6, Rps19, Rps23, Rps26,
Rps29, Rps3, Rps6, Rps9, Scnn1g, Sdc4, Sel1l3, Sema3b, Sema4f, Sfr1, Sftpb, Sftpc, Slc25a23, Slc25a39, Slc27a6, Slc38a5, Slc39a7, Slc6a14, Sod1, Spint1, Spint2, Spon2, Stard10, Stat2, Stbd1,
Steap4, Surf4, Susd2, Taldo1, Tap2, Tcea3, Tgfa, Tgm2, Thbs2, Tinagl1, Tle5, Tmed9, Tmem176a, Tmem259, Tmem63a, Tspan15, Tst, Tuba4a, Txn1, Tyro3, Uqcrb, Vat1, Wfdc2, Wwox, Zbtb7b

Gene set: Transmural Master Airway Branching GSE90148 2
Study: GSE90148
